Organism: Homo sapiens
Source: Harmonizome dataset Carcinogenome Chemical Perturbation Carcinogenicity Signatures
Set type: small molecule perturbation
Association: gene-small molecule perturbation associations by differential expression of gene following small molecule perturbation
Measurement: gene expression by L1000 assay

Increased expression (11):
AGR2, CARMIL1, MSRA, DHRS2, S100A4, RELB, SLC1A4, CXCR4, ST6GALNAC2, ADRB2, SLC35A3

Decreased expression (14):
GDF15, ARID4B, DHRS7, FASTKD5, PCCB, TCEA2, ATG3, HOXA5, TENT4A, CREG1, GFI1B, SNCA, FBXO21, RXYLT1

Set: CRCGN016_MCF10A.WT.HP_24H:I14
triphenyl phosphate 33.1 um perturbation at 24 h in MCF10A.WT.HP (Carcinogenome)
